CRCGN014_HEPG2_3H:J14
Homo sapiens, Harmonizome dataset Carcinogenome Chemical Perturbation Carcinogenicity Signatures

1h-1,2,3-benzotriazole 20.99 um perturbation at 3 h in HEPG2 (Carcinogenome)

Set type: small molecule perturbation
Association: gene-small molecule perturbation associations by differential expression of gene following small molecule perturbation
Measurement: gene expression by L1000 assay

Increased expression (27):
MLLT11, CARMIL1, GNAI1, GPER1, LCN2, C2CD2, CCDC92, INPP4B, NR3C1, SAA2, E2F2, LAGE3, ABCC5, CXCR4, CXCL2, MYLK, STK10, BAMBI, CSK, RRS1, NUP133, ABHD6, ENO2, IKZF1, RAP1GAP,
BPHL, SHC1

Decreased expression (35):
- LDHD (lactate dehydrogenase D)
- IARS2 (isoleucyl-tRNA synthetase 2, mitochondrial)
- ZNF586 (zinc finger protein 586)
- ADI1 (acireductone dioxygenase 1)
- HMG20B (high mobility group 20B)
- DNAJA3 (DnaJ heat shock protein family (Hsp40) member A3)
- TM9SF3 (transmembrane 9 superfamily member 3)
- UGDH (UDP-glucose 6-dehydrogenase)
- TRIB3 (tribbles pseudokinase 3)
- FGFR4 (fibroblast growth factor receptor 4)
- EIF5 (eukaryotic translation initiation factor 5)
- LRPAP1 (LDL receptor related protein associated protein 1)
- IDH1 (isocitrate dehydrogenase (NADP(+)) 1)
- GNAS (GNAS complex locus)
- AZGP1 (alpha-2-glycoprotein 1, zinc-binding)
- DERA (deoxyribose-phosphate aldolase)
- PRPF4 (pre-mRNA splicing tri-snRNP complex factor PRPF4)
- PCNA (proliferating cell nuclear antigen)
- MAP4K4 (mitogen-activated protein kinase kinase kinase kinase 4)
- NRIP1 (nuclear receptor interacting protein 1)
- ITGAE (integrin subunit alpha E)
- CASP7 (caspase 7)
- WASHC4 (WASH complex subunit 4)
- CHEK1 (checkpoint kinase 1)
- GHITM (growth hormone inducible transmembrane protein)
- OXA1L (OXA1L mitochondrial inner membrane insertase)
- METTL22 (methyltransferase 22, Kin17 lysine)
- SUPV3L1 (Suv3 like RNA helicase)
- DNAJC13 (DnaJ heat shock protein family (Hsp40) member C13)
- MARCHF5 (membrane associated ring-CH-type finger 5)
- SETD3 (SET domain containing 3, actin N3(tau)-histidine methyltransferase)
- CASP8AP2 (caspase 8 associated protein 2)
- GOLT1A (golgi transport 1A)
- RNF38 (ring finger protein 38)
- HSPA9 (heat shock protein family A (Hsp70) member 9)
